CPC020 VCAP 6H-mefloquine-10.0
Homo sapiens, Enrichr library LINCS L1000 Chem Pert

Set type: genes differentially expressed after treatment with a drug or compound
Resource: https://clue.io/

Up-regulated or higher (44):
- ACSBG1 (acyl-CoA synthetase bubblegum family member 1)
- ADGRB1 (adhesion G protein-coupled receptor B1)
- ADH5 (alcohol dehydrogenase 5 (class III), chi polypeptide)
- AKAP8 (A-kinase anchoring protein 8)
- ARHGAP28 (Rho GTPase activating protein 28)
- ARHGAP35 (Rho GTPase activating protein 35)
- ASB4 (ankyrin repeat and SOCS box containing 4)
- BABAM2 (BRISC and BRCA1 A complex member 2)
- BAHD1 (bromo adjacent homology domain containing 1)
- BAIAP2 (BAR/IMD domain containing adaptor protein 2)
- BATF (basic leucine zipper ATF-like transcription factor)
- CA12 (carbonic anhydrase 12)
- CACYBP (calcyclin binding protein)
- CASKIN2 (CASK interacting protein 2)
- CBFA2T2 (CBFA2/RUNX1 partner transcriptional co-repressor 2)
- CD164 (CD164 molecule)
- CD6 (CD6 molecule)
- CDC25B (cell division cycle 25B)
- CDK10 (cyclin dependent kinase 10)
- CEP97 (centrosomal protein 97)
- CHRDL1 (chordin like 1)
- CIZ1 (CDKN1A interacting zinc finger protein 1)
- CLCN7 (Cl-/H+ antiporter 7)
- CLPX (caseinolytic mitochondrial matrix peptidase chaperone subunit X)
- CLTA (clathrin light chain A)
- DSG2 (desmoglein 2)
- EP400 (E1A binding protein p400)
- EPB41L2 (erythrocyte membrane protein band 4.1 like 2)
- EPHA7 (EPH receptor A7)
- EPPK1 (epiplakin 1)
- ERG28 (ergosterol biosynthesis 28 homolog)
- FUT9 (fucosyltransferase 9)
- GEMIN4 (gem nuclear organelle associated protein 4)
- GMNN (geminin DNA replication inhibitor)
- GNB5 (G protein subunit beta 5)
- IGFBP1 (insulin like growth factor binding protein 1)
- MNAT1 (MNAT1 component of CDK activating kinase)
- NAXD (NAD(P)HX dehydratase)
- NOTCH1 (notch receptor 1)
- PTK2B (protein tyrosine kinase 2 beta)
- RBM15B (RNA binding motif protein 15B)
- SPP1 (secreted phosphoprotein 1)
- STX1A (syntaxin 1A)
- TIMELESS (timeless circadian regulator)

Down-regulated or lower (10):
- ATP2B2 (ATPase plasma membrane Ca2+ transporting 2)
- CYLD (CYLD lysine 63 deubiquitinase)
- ITM2B (integral membrane protein 2B)
- ITPR1 (inositol 1,4,5-trisphosphate receptor type 1)
- KIF18B (kinesin family member 18B)
- LDAH (lipid droplet associated hydrolase)
- NRXN2 (neurexin 2)
- OGT (O-linked N-acetylglucosamine (GlcNAc) transferase)
- POU4F2 (POU class 4 homeobox 2)
- TBC1D1 (TBC1 domain family member 1)
